Organism: Homo sapiens
Source: Harmonizome dataset Tahoe Therapeutics Tahoe 100M Perturbation Atlas
Set type: drug perturbation
Association: gene-drug perturbation associations by differential expression of gene following drug perturbation
Measurement: gene expression by RNA-seq

Increased expression (100):
- MCL1 (MCL1 apoptosis regulator, BCL2 family member)
- GBE1 (1,4-alpha-glucan branching enzyme 1)
- ERRFI1 (ERBB receptor feedback inhibitor 1)
- HIVEP2 (HIVEP zinc finger 2)
- MYH9 (myosin heavy chain 9)
- ADARB2 (adenosine deaminase RNA specific B2 (inactive))
- ASPH (aspartate beta-hydroxylase)
- SGIP1 (SH3GL interacting endocytic adaptor 1)
- MCTP1 (multiple C2 and transmembrane domain containing 1)
- CAMK1D (calcium/calmodulin dependent protein kinase ID)
- NBEA (neurobeachin)
- SMOC1 (SPARC related modular calcium binding 1)
- RORA (RAR related orphan receptor A)
- DOCK5 (dedicator of cytokinesis 5)
- SNAP25 (synaptosome associated protein 25)
- NR3C1 (nuclear receptor subfamily 3 group C member 1)
- NRG1 (neuregulin 1)
- LCOR (ligand dependent nuclear receptor corepressor)
- AGAP1 (ArfGAP with GTPase domain, ankyrin repeat and PH domain 1)
- BNIP3L (BCL2 interacting protein 3 like)
- HOMER1 (homer scaffold protein 1)
- PITPNC1 (phosphatidylinositol transfer protein cytoplasmic 1)
- ANKRD36C (ankyrin repeat domain 36C)
- SETX (senataxin)
- NANOS1 (nanos C2HC-type zinc finger 1)
- MDGA2 (MAM domain containing glycosylphosphatidylinositol anchor 2)
- SDK1 (sidekick cell adhesion molecule 1)
- ST18 (ST18 C2H2C-type zinc finger transcription factor)
- KIF26B (kinesin family member 26B)
- RPH3AL (rabphilin 3A like (without C2 domains))
- ADARB1 (adenosine deaminase RNA specific B1)
- VEGFA (vascular endothelial growth factor A)
- SVIL (supervillin)
- INTS6 (integrator complex subunit 6)
- ZSWIM6 (zinc finger SWIM-type containing 6)
- RABGEF1 (RAB guanine nucleotide exchange factor 1)
- HSP90B1 (heat shock protein 90 beta family member 1)
- FAM13A (family with sequence similarity 13 member A)
- BACE2 (beta-secretase 2)
- DGKD (diacylglycerol kinase delta)
- PRELID2 (PRELI domain containing 2)
- ZFHX3 (zinc finger homeobox 3)
- IVNS1ABP (influenza virus NS1A binding protein)
- KLHL29 (kelch like family member 29)
- CTBP2 (C-terminal binding protein 2)
- MSN (moesin)
- DNAJC3 (DnaJ heat shock protein family (Hsp40) member C3)
- GOLGB1 (golgin B1)
- PCBP3 (poly(rC) binding protein 3)
- EFNA5 (ephrin A5)
- SLC38A2 (solute carrier family 38 member 2)
- PRG2 (proteoglycan 2, pro eosinophil major basic protein)
- TOP1 (DNA topoisomerase I)
- FNDC3B (fibronectin type III domain containing 3B)
- SIK2 (salt inducible kinase 2)
- NEDD4L (NEDD4 like E3 ubiquitin protein ligase)
- UBR5 (ubiquitin protein ligase E3 component n-recognin 5)
- EXT1 (exostosin glycosyltransferase 1)
- RNF144A (ring finger protein 144A)
- MPRIP (myosin phosphatase Rho interacting protein)
- AHR (aryl hydrocarbon receptor)
- CDK13 (cyclin dependent kinase 13)
- UBE2QL1 (ubiquitin conjugating enzyme E2 QL1)
- HDAC4 (histone deacetylase 4)
- EGFR (epidermal growth factor receptor)
- EYA2 (EYA transcriptional coactivator and phosphatase 2)
- SEC31A (SEC31 homolog A, COPII component)
- RUNX1 (RUNX family transcription factor 1)
- HUWE1 (HECT, UBA and WWE domain containing E3 ubiquitin protein ligase 1)
- NELL1 (neural EGFL like 1)
- GRB10 (growth factor receptor bound protein 10)
- PGM3 (phosphoglucomutase 3)
- ATP2A2 (ATPase sarcoplasmic/endoplasmic reticulum Ca2+ transporting 2)
- PTCHD4 (patched domain containing 4)
- PRKAR1B (protein kinase cAMP-dependent type I regulatory subunit beta)
- AUTS2 (activator of transcription and developmental regulator AUTS2)
- SLC12A2 (solute carrier family 12 member 2)
- TRAPPC9 (trafficking protein particle complex subunit 9)
- RICTOR (RPTOR independent companion of MTOR complex 2)
- AP3B2 (adaptor related protein complex 3 subunit beta 2)
- ZNF638 (zinc finger protein 638)
- TRAPPC12 (trafficking protein particle complex subunit 12)
- NFAT5 (nuclear factor of activated T cells 5)
- EIPR1 (EARP complex and GARP complex interacting protein 1)
- KCNMB3 (potassium calcium-activated channel subfamily M regulatory beta subunit 3)
- HERC4 (HECT and RLD domain containing E3 ubiquitin protein ligase 4)
- NDRG1 (N-myc downstream regulated 1)
- ZZZ3 (zinc finger ZZ-type containing 3)
- ZMAT4 (zinc finger matrin-type 4)
- DSCAM (DS cell adhesion molecule)
- HYOU1 (hypoxia up-regulated 1)
- GPC6 (glypican 6)
- HSPA8 (heat shock protein family A (Hsp70) member 8)
- USP34 (ubiquitin specific peptidase 34)
- SPTAN1 (spectrin alpha, non-erythrocytic 1)
- CNOT1 (CCR4-NOT transcription complex subunit 1)
- PARM1 (prostate androgen-regulated mucin-like protein 1)
- USP9X (ubiquitin specific peptidase 9 X-linked)
- MKLN1 (muskelin 1)
- PTGS1 (prostaglandin-endoperoxide synthase 1)

Decreased expression (100):
PTMA, CALCA, PEG10, HSP90AA1, NALF1, GAPDH, FTL, TENM1, TOP2A, MT2A, RPS21, CENPF, SYT1, RPS3, ENO1, RPL26, KCND2, ROBO1, RPS8, SASH1, SINHCAF, RPL11, PDE4B, IFI6, ADGRL2,
RPS6, RIT2, RPL8, HSP90AB1, RPLP1, RPL23, ATP5F1E, EIF4A1, LOC112694756, RAD21, IGFBP2, HSPD1, FOXC1, SLC7A2, TMSB4X, S100A9, NIPSNAP2, RPLP0, RPL30, MAP1B, RPL37A, MATR3, GNAS, NUCKS1, PABPC1,
RPL37, PEX5L, NKAIN2, TUBB, UQCRB, RACK1, RPS16, NFIA, TMSB10, ARL6IP1, CACNA1D, GRIK1, PCSK1, KPNB1, RPL12, MIS18BP1, HSPA5, RPS27, RPL5, TXNRD1, RPL35, RTN4, HMGB1, RBM25, TPT1,
RPS27A, ARB2A, CPE, TUBB4B, RPS19, RPS12, UBB, TCF7L2, HNRNPA2B1, NCOR1, COX4I1, RPL19, CCDC88A, CALM1, EIF1, ISG15, RPL32, NAP1L1, PCCA, G2E3, YWHAE, ZNF292, RPL35A, RPL31, CHD7

Set: Lumateperone (tosylate)_SHP-77
Lumateperone (tosylate) perturbation in SHP-77 cell line (Tahoe Therapeutics)
